lincFOXF1 experiment 5 (part 2 of 2)
Homo sapiens, LncRNA2Target, expression changes after lncRNA knockdown or overexpression

Genes that go down, continued:
ARPC5, ARPC5L, ARSI, ASAP1, ASB13, ASB2, ASB5, ASCC2, ASPHD1, ATAD2, ATG16L1, ATG3, ATG4B, ATG7, ATL1, ATL3, ATP13A3, ATP1B1, ATP2B4, ATP5F1B, ATP5PB, ATP6V0A4, ATP6V0C, ATP6V0D1, ATP6V0E1,
ATP6V1A, ATP6V1B2, ATP6V1C1, ATP6V1D, ATP6V1E1, ATP6V1G1, ATP6V1H, ATP8B1, ATPAF2, ATR, ATRIP, AUH, AURKA, AURKB, AVL9, B3GALNT1, B3GNT2, BATF2, BBS7, BCAR3, BCAS4, BCCIP, BCL2A1, BCL2L1, BDH1,
BDKRB1, BEX1, BEX4, BFAR, BICD2, BIRC2, BIVM, BLCAP, BLOC1S6, BLTP3B, BLVRA, BMAL1, BMAL2, BMP2, BMPER, BMS1, BOLA3, BOLA3-DT, BORCS8, BPGM, BRCC3, BRIP1, BRMS1, BST2, BTBD10,
BTN2A1, BTN2A2, BTRC, BUB1, BUB3, BUD31, C1GALT1, C1orf115, C1QTNF2, C2, C3orf52, C4orf33, C5orf22, C6orf132, C7orf25, C8orf88, C9orf40, CAB39, CAB39L, CACHD1, CACNA2D1, CAHM, CALB2, CALHM6, CALM1,
CALU, CAMK1, CAMK2D, CAMTA2, CAP1, CAPG, CAPN7, CAPRIN1, CAPRIN2, CARD19, CARD6, CARNMT1, CARS2, CASP3, CAST, CBLN2, CBR3, CCBE1, CCDC126, CCDC14, CCDC149, CCDC15, CCDC22, CCDC25, CCDC30,
CCDC47, CCDC50, CCDC51, CCDC6, CCDC86, CCDC93, CCDC9B, CCK, CCL16, CCM2, CCN3, CCT2, CCT3, CCT4, CCT7, CCT8, CD109, CD164, CD274, CD36, CD4, CD55, CD58, CDA, CDC123,
CDC16, CDC25A, CDC27, CDC37, CDC42SE2, CDC50A, CDC5L, CDC6, CDCA2, CDCA5, CDCP1, CDK17, CDK20, CDK5RAP3, CDK7, CDKL2, CDKN2AIP, CDV3, CELF1, CENPE, CENPH, CENPI, CENPK, CENPV, CENPX,
CEP112, CEP135, CEP20, CEP250, CEP290, CEP43, CEP55, CEP72, CEP83, CEP89, CERS1, CERS2, CERS5, CERT1, CFAP251, CFAP298, CFAP97, CFL2, CGAS, CGGBP1, CHAC2, CHCHD3, CHD2, CHEK1, CHIC1,
CHM, CHMP1B, CHMP2B, CHMP4A, CHORDC1, CINP, CIP2A, CISD3, CITED4, CKAP5, CKLF, CKMT2, CKMT2-AS1, CLASP2, CLCC1, CLCN3, CLDN1, CLDN12, CLEC2B, CLIC1, CLINT1, CLK3, CLMB, CLMP, CLN6,
CLTA, CMAS, CMPK2, CNDP2, CNIH3, CNOT1, CNOT7, CNOT9, CNRIP1, CNST, COA1, COA7, COG1, COLEC12, COMMD7, COMMD8, COPA, COPE, COPRS, COPS6, COPS7A, COQ10B, COQ9, CORO1C, CORO2B,
COTL1, COX7B, CPA4, CPEB2, CPEB4, CPNE1, CPNE3, CPPED1, CPSF2, CREB3, CREBRF, CRH, CRK, CRMP1, CRYAB, CRYM, CRYZ, CRYZL1, CSE1L, CSF2, CSNK2A1, CSNK2B, CSPG4, CST6, CSTB,
CSTF2, CTNNA1, CTNNAL1, CTNS, CTPS1, CTSB, CTSK, CTSL, CTSS, CTSV, CTSZ, CUL1, CUL2, CUL4B, CXCL11, CXorf38, CYCS, CYGB, CYP20A1, CYP3A5, CYP4F2, CYP4V2, CYP51A1, CYSTM1, DAB2,
DAD1, DARS2, DBNL, DCAF13, DCAF17, DCAF4, DCBLD2, DCK, DCPH1, DCTD, DCTN5, DCTPP1, DDC-AS1, DDIT4L, DDX1, DDX21, DDX24, DDX39A, DDX3X, DDX3Y, DDX56, DDX60, DDX60L, DEDD2, DEF8,
DENND10P1, DERL1, DERL2, DGAT2, DGKI, DHCR24, DHCR7, DHDDS, DHRSX, DHX15, DHX29, DHX34, DHX38, DHX57, DHX9, DIMT1, DIRC3, DISP1, DKC1, DLAT, DLD, DLGAP1-AS1, DMAC1, DMXL1, DNAAF10,
DNAAF6, DNAJA1, DNAJA3, DNAJB1, DNAJB14, DNAJB4, DNAJC11, DNAJC15, DNAJC3, DNLZ, DNM1L, DNPH1, DOCK10, DOCK7, DOHH, DPH3, DPM2, DPP3, DPP4, DPYSL4, DR1, DRAP1, DSG2, DSN1, DTL,
DTX3L, DUSP18, DUSP3, DUSP5, DUSP6, DYNC1LI2, DYNLL1, DYNLRB1, DYRK3, E2F7, E4F1, EBNA1BP2, EBP, ECD, ECHDC1, ECI2, EDEM1, EFHD2, EFL1, EFR3A, EFTUD2, EHD1, EHF, EIF1AD, EIF1AY,
EIF2AK2, EIF2B3, EIF2B4, EIF3B, EIF3D, EIF3I, EIF4G2, EIF5, EIF5A, EIF5A2, EIF5B, EIF6, EIPR1, ELAC2, ELMO2, ELMOD2, ELOVL1, ELOVL4, ELOVL6, EMC2, EMC4, EME1, EMG1, EMP1, EMP3,
ENDOD1, ENG, ENOPH1, ENOSF1, ENPP4, ENSA, ENTPD5, ENTPD7, EOGT, EOLA2, EPB41L3, EPC1, EPG5, EPHB1, EPHB2, EPHX4, EPN2, EPS8L2, EPSTI1, ERAP2, ERC1, ERCC1, ERCC3, EREG, ERG28,
ERICH5, ERLIN1, ERMARD, ESF1, ESPL1, ESYT1, ETHE1, ETS2, EVI2A, EXD2, EXO5, EXOC2, EXOC5, EXOG, EXOSC2, EXOSC7, EXOSC9, EXPH5, EXTL3, EZR, F3, FADS1, FADS3, FAHD2A, FAIM,
FAM111A, FAM171B, FAM199X, FAM20B, FAM219B, FAM32A, FAM50A, FANCI, FANCM, FAR1, FARSA, FARSB, FASTKD2, FASTKD4, FBXL2, FBXO28, FBXO6, FCMR, FCRLB, FDFT1, FDPS, FDX2, FEM1B, FEN1, FENDRR,
FERMT1, FERRY3, FGF2, FGF5, FH, FHOD3, FIGNL1, FIP1L1, FITM2, FKBP15, FKBP1A, FLAD1, FLII, FLNC, FLOT2, FLVCR1, FLVCR2, FMN1, FMN2, FNDC3A, FNIP2, FOLR3, FOSL1, FOXN3-AS1, FOXQ1,
FRMD4A, FRMD8P1, FTCDNL1, FUCA2, FYTTD1, FZD8, GABRA5, GADD45GIP1, GAK, GALE, GALNT3, GALNT6, GANC, GAPLINC, GAR1, GART, GBP1, GBP3, GCFC2, GCNT1, GDF15, GDF5, GDI2, GET3, GET4,
GFM1, GFOD1, GFPT1, GIN1, GINS3, GIPC1, GIT2, GK, GK5, GLE1, GLIPR1, GLMN, GLMP, GLOD4, GLRX, GLRX3, GMFB, GMNC, GMPR, GNAI2, GNAI3, GNB1, GNB4, GNB5, GNG12,
GNL2, GNL3, GNS, GON7, GOPC, GOT1, GPANK1, GPAT3, GPATCH11, GPI, GPKOW, GPN1, GPNMB, GPR107, GPR68, GRHPR, GRIN3B, GRPEL1, GRSF1, GSAP, GSDME, GSG1, GSKIP, GSPT1, GSS,
GTF2B, GTF2F2, GTF2H1, GTF2I, GTF3C3, GTPBP4, GUF1, GYPC, H2BC10, H2BC21, H2BC8, H4C8, HABP4, HACL2, HADHA, HAPSTR1, HARS1, HAUS6, HBS1L, HCFC2, HCG18, HDHD3, HDX, HEATR3, HEATR5B,
HEBP1, HECTD1, HECW2, HEMK2, HERC4, HERC5, HERC6, HES4, HEXA, HGS, HHAT, HIGD1A, HINT1, HIPK3, HK1, HLA-E, HM13, HMGA2, HMGCR, HMGCS1, HMGN4, HMMR, HMOX2, HNRNPA2B1, HNRNPC,
HNRNPH3, HNRNPK, HNRNPM, HOOK3, HOXA7, HOXB5, HOXC6, HPF1, HPS3, HPS5, HSBP1L1, HSD17B12, HSD3B7, HSDL1, HSP90AA1, HSP90AB1, HSPA4, HSPA8, HSPA9, HSPB2, HSPB7, HSPB8, HSPBAP1, HSPBP1, HSPH1,
HTATIP2, HTATSF1, HTR7P1, HUS1, HYCC1, HYI, IARS1, IBTK, IDE, IDH1, IDH3A, IDH3G, IDI1, IDI2-AS1, IER2, IFFO1, IFI27, IFI27L1, IFI30, IFI35, IFI44, IFI44L, IFI6, IFIH1, IFIT1,
IFIT2, IFIT3, IFIT5, IFITM1, IFNE, IFT46, IFT56, IFT88, IGF2BP3, IKBKB, IL11, IL12A, IL13RA2, IL24, IL4I1, IL7R, IMP3, IMP4, IMPA1, ING5, INIP, INPP4B, INSIG1, INSIG2, INTS11,
INTS12, INTS13, INTS14, INTS9, IPO11, IPO4, IPO5, IPO7, IPO8, IQGAP1, IRAK2, IRF7, IRF9, ISG15, ISG20, ITCH, ITGA5, ITGA6, ITGB3, ITGBL1, ITPA, ITPR3, ITPRIP, ITSN2, JADE2,
JAM3, JOSD1, JRKL, JUN, KAT2B, KAT5, KATNAL1, KATNBL1, KBTBD8, KCNJ15, KCNQ5, KCTD4, KDM5D, KDSR, KHDRBS3, KIAA1217, KIAA1549, KIAA1549L, KICS2, KIDINS220, KIF14, KIF18A, KIF23, KIF2A, KIFBP,
KITLG, KLC1, KLF6, KLHL12, KLHL42, KNSTRN, KNTC1, KPNA1, KPNA3, KPNA5, KRT10-AS1, KRT15, KRT33B, KRT34, KRTAP1-5, KRTAP2-3, KRTAP4-12, KXD1, KYNU, L3MBTL2, LAMA1, LAMB3, LAMTOR5, LAP3, LAPTM4B,
LARP4, LARP4B, LARP7, LEO1, LETM2, LGR4, LIMA1, LIMS1, LIN37, LINC00513, LINC00520, LINC00667, LINC00968, LINC00973, LINC01094, LINC01116, LINC02381, LINC02901, LIPG, LLPH, LMBRD2, LMNA, LNPEP, LNX2, LOC100126784,
LOC100130938, LOC100499489, LOC100507156, LOC100507376, LOC100507477, LOC100507507, LOC100652768, LOC100996419, LOC374443, LOC440028, LOC90784, LONP2, LOXL4, LPIN1, LPXN, LRP8, LRRC2, LRRC34, LRRC40, LRRC41, LRRC59, LRRC75A, LRRC8D, LRRC8E, LSM7,
LY6E, LY6G5B, LY6K, LY96, LYAR, LYN, LYPLA1, LYPLA2, LYSET, M6PR, MAD1L1, MAEA, MAMDC2, MAML2, MAN2A1, MANBAL, MANEA, MAP1B, MAP2K3, MAP2K4, MAP3K5, MAP7D3, MAP9, MAPK1, MAPK12,
MAPK13, MAPK14, MAPK6, MAPK8, MAPK8IP1, MAPKAPK3, MAPRE1, MARCHF4, MARS2, MASTL, MAT2A, MBLAC2, MBNL1-AS1, MBNL3, MCAM, MCAT, MCL1, MCM3, MCM3AP, MCM4, MCM5, MCOLN3, MCTP1, MCUB, MCUR1,
ME1, ME2, MED10, MED17, MED23, MED6, MET, METAP1, METTL3, MFHAS1, MFN1, MFSD8, MGA, MGLL, MIEF1, MIEF2, MIMS1, MIOS, MIR31HG, MLF2, MLH1, MLKL, MLLT10, MLLT11, MLN,
MLPH, MLX, MME, MMP12, MMP3, MOAP1, MOB1A, MOB1B, MOCOS, MORC4, MOSPD1, MOSPD2, MPC2, MPDU1, MPP1, MPP4, MPZL1, MR1, MREG, MRGPRF, MRGPRX3, MRM3, MROH1, MRPL13, MRPL14,
MRPL15, MRPL17, MRPL18, MRPL2, MRPL27, MRPL30, MRPL35, MRPL36, MRPL37, MRPL38, MRPL42, MRPL43, MRPL44, MRPL50, MRPL58, MRPS10, MRPS11, MRPS12, MRPS17, MRPS18C, MRPS2, MRPS23, MRPS28, MRPS30, MRPS31,
MRPS7, MRRF, MRS2, MRTO4, MSANTD3, MSH2, MSH6, MSMO1, MSN, MT1M, MTAP, MTARC1, MTFR1, MTFR2, MTHFD1, MTHFD2L, MTLN, MTM1, MTMR2, MTREX, MTSS1, MUL1, MVD, MVP, MX1,
MX2, MXD1, MYBL1, MYC, MYD88, MYL12B, MYL6, MYL9, MYO19, MYOZ2, MYPN, MZT1, NAA15, NAA20, NAA25, NAA35, NAGK, NAP1L5, NAPA, NAPG, NARS1, NAT10, NAV1, NAV3, NBN,
NCBP1, NCBP2, NCEH1, NCF2, NDFIP1, NDRG3, NDST2, NDUFA12, NDUFAB1, NDUFAF1, NDUFAF5, NDUFS5, NECAP1, NEDD1, NEK4, NEMP1, NET1, NEU1, NF2, NFATC2IP, NFKB2, NFKBIE, NFU1, NGDN, NGF,
NIBAN1, NIPA1, NIPA2, NIPAL2, NIT2, NKTR, NLGN4Y, NLRC5, NMD3, NME1, NME5, NME6, NME7, NMI, NMRK1, NNT, NOAZFP, NOC2L, NOC3L, NOL10, NOL12, NOL6, NOLC1, NOP10, NOP16,
NOP56, NOP58, NOSTRIN, NOTCH2, NPC1, NPC2, NPL, NPM1, NRAS, NRBF2, NRBP1, NRDC, NRIP3, NRROS, NSDHL, NSFL1C, NSG1, NSMAF, NSMCE2, NSMCE4A, NSRP1, NSUN2, NSUN5, NT5C3A, NT5E,
NTMT1, NTNG1, NUDC, NUDCD1, NUDCD3, NUDT21, NUMB, NUP155, NUP188, NUP205, NUP42, NUP50, NUP58, NUP93, OAF, OAS1, OAS2, OAS3, OASL, OAT, OAZ3, OBP2A, OBP2B, OCIAD2, OCRL,
ODAPH, ODC1, ODF2, OGFOD1, OGFRL1, ORAI1, ORC4, ORMDL1, ORMDL2, OSBP, OSGIN2, OTUB1, OXCT1, P2RX4, P2RX5, PA2G4, PAFAH1B1, PAG1, PAK1, PALB2, PALS1, PANX1, PAQR3, PARP10, PARP12,
PARP14, PARP3, PARP9, PATL1, PBX3, PCBD2, PCGF5, PCID2, PCMT1, PCNX4, PCSK7, PCYT1A, PCYT2, PDCD11, PDCD1LG2, PDCD5, PDCD6, PDE12, PDE4DIP, PDGFC, PDHA1, PDHB, PDLIM4, PDLIM5, PDLIM7,
PDP1, PDRG1, PDXK, PEA15, PEF1, PFDN2, PFN1, PGM2, PGM5, PGM5-AS1, PGP, PHB1, PHF23, PHKA1, PHLPP1, PHTF1, PI4K2A, PI4K2B, PI4KB, PIAS1, PIAS3, PIGB, PIGH, PIK3C2A, PIK3C3,
PIK3CB, PINLYP, PIP4K2C, PIP5K1A, PITPNB, PITRM1, PJA2, PKIB, PKN2, PLAU, PLCXD1, PLD6, PLEKHB2, PLEKHM1, PLEKHO1, PLGRKT, PLK3, PLP2, PLPP6, PLS3, PMPCA, PMPCB, PNKP, PNO1, PNPLA3,
PNPT1, POC1B, PODXL, POGK, POLA2, POLDIP2, POLK, POLR1C, POLR2D, POLR2E, POLR2L, POLR3A, POLR3C, POLR3E, POLR3F, POLR3K, POU2F2, PPCDC, PPIF, PPIP5K2, PPM1K, PPP1CA, PPP1R12A, PPP1R15A, PPP1R18,
PPP1R3D, PPP1R7, PPP2CA, PPP2R1A, PPP2R3A, PPP3R1, PPP4R3B, PPP4R4, PPP5C, PPTC7, PQBP1, PRDM10, PRDX1, PRELID1, PRELID2, PRELID3A, PRELID3B, PRIM2BP, PRKAR2A, PRKCD, PRKG1, PRKG2, PRMT5, PROSER2, PRP4K,
PRPF18, PRPF3, PRPF31, PRPF6, PRPS1, PRR34-AS1, PRXL2B, PRXL2C, PSEN2, PSENEN, PSMB3, PSMB5, PSMB7, PSMB8, PSMB9, PSMC3, PSMC3IP, PSMC4, PSMD1, PSMD12, PSMD14, PSMD2, PSMD3, PSMD5, PSMD6,
PSMD8, PSME3, PSME3IP1, PSME4, PSPC1, PTCD2, PTCHD3P1, PTGDS, PTGES3, PTPN12, PTPRR, PTRH1, PUM3, PUS7L, PVR, PWP1, PWP2, PXN, PYCR2, PYGB, PYM1, PYROXD1, QDPR, QNG1, QTRT2,
RAB10, RAB11A, RAB11FIP2, RAB11FIP5, RAB18, RAB21, RAB27B, RAB29, RAB31, RAB32, RAB3GAP1, RAB3GAP2, RAB5C, RAB6B, RAB7A, RAB8A, RAB9A, RABEP1, RABIF, RAC2, RAD17, RAD50, RAD54B, RALA, RALB,
RANBP2, RANGAP1, RAP1GAP2, RAP1GDS1, RARS1, RASA1, RASA3, RASEF, RBBP8, RBFA, RBM19, RBM3, RBM34, RBPJ, RBX1, RC3H2, RCAN1, RCAN3, RCL1, RDH11, RECQL, REEP3, REL, RELCH, RENBP,
RER1, RETREG1, RFC2, RGMB, RGS17, RGS20, RGS3, RGS4, RGS7, RHBDD1, RICTOR, RIGI, RIMS2, RINT1, RIOK2, RIPK1, RIPK2, RLIG1, RLIM, RMC1, RMDN1, RMDN3, RMND1, RNASEH2A, RNF115,
RNF126, RNF144B, RNF146, RNF149, RNF169, RNF19A, RNF213, RNF220, RNF6, RNGTT, RNMT, RO60, RPA2, RPAP3, RPE, RPF1, RPGRIP1L, RPL22L1, RPL8, RPP14, RPRD1A, RPS4Y1, RPS6KC1, RRAGA, RRAGC,
RRAGD, RRM1, RRM2B, RRN3, RRP12, RRP15, RRP7A, RRP8, RRP9, RRS1, RSAD2, RSL24D1, RTCA, RTN4, RTP4, RUVBL1, RUVBL2, RWDD2A, S100A11, SAE1, SAMD3, SAMD9, SAMD9L, SAMHD1, SAP30BP,
SAR1B, SARS1, SASS6, SBSN, SC5D, SCD, SCFD1, SCG5, SCIN, SCML1, SCO1, SCOC, SCUBE2, SDAD1, SDCCAG8, SDHAF2, SDHB, SEC22C, SEC23B, SEC24C, SECISBP2, SECISBP2L, SEH1L, SELENOI, SELENOT,
SEMA3A, SEMA4F, SEPSECS, SEPTIN10, SEPTIN2, SERHL2, SERINC1, SERPINB2, SERPINB7, SERPINB8, SERPIND1, SERTAD2, SETX, SF3B1, SFR1, SFT2D2, SFXN4, SGCB, SGPP1, SGTB, SH2B3, SH2D5, SH3D19, SH3GLB1, SH3RF2,
SHC1, SHTN1, SIGIRR, SIGMAR1, SIMC1, SIN3B, SIRT7, SLC12A4, SLC12A6, SLC15A3, SLC15A4, SLC16A2, SLC16A4, SLC16A6, SLC19A2, SLC20A1, SLC20A2, SLC22A4, SLC22A5, SLC23A2, SLC25A11, SLC25A13, SLC25A21, SLC25A22, SLC25A30,
SLC25A32, SLC25A4, SLC25A43, SLC25A46, SLC25A5, SLC25A51, SLC27A4, SLC28A3, SLC29A1, SLC2A3, SLC2A8, SLC31A2, SLC33A1, SLC33A2, SLC35A3, SLC35A4, SLC35B4, SLC35C1, SLC35E4, SLC35F3, SLC35F5, SLC35G2, SLC36A1, SLC36A4, SLC38A1,
SLC38A7, SLC39A10, SLC39A4, SLC39A9, SLC43A1, SLC43A3, SLC4A7, SLC4A8, SLC60A2, SLC66A1, SLC66A1LP, SLC71A2, SLC7A6OS, SLC8A1-AS1, SLC9A1, SLC9A6, SLC9B2, SLFN5, SMAGP, SMAP2, SMIM10, SMIM26, SMIM29, SMTN, SMURF1,
SMURF2, SNAP23, SNAPC1, SNAPC2, SNHG17, SNHG18, SNHG21, SNRPB, SNRPC, SNRPD3, SNX13, SNX16, SNX2, SNX24, SNX4, SNX6, SNX8, SOAT1, SOWAHC, SOX15, SP110, SP140, SP140L, SPAG1, SPATA4,
SPCS3, SPG7, SPHK1, SPIRE1, SPNS1, SPOCD1, SPON2, SPP1, SPRING1, SPRY2, SPRY4, SPTLC2, SPTY2D1, SQLE, SQOR, SQSTM1, SREK1IP1, SRFBP1, SRP14, SRP54, SRP72, SRPK1, SRSF1, SS18, SSR3,
SSTR1, ST3GAL4, ST6GALNAC2, STAG3L4, STAM, STAMBPL1, STAT1, STC1, STC2, STEAP1, STEAP1B, STEAP2, STIMATE, STING1, STIP1, STK17B, STK24, STK4-DT, STPG1, STRIP2, STX1A, STX3, STX4, STXBP1, STXBP2,
SUCLA2, SUGCT, SUGP1, SWINGN, SYAP1, SYNC, SYPL1, SYT14, SYTL3, SZRD1, TACC1, TAF12, TAF13, TAF9, TAF9B, TAGLN, TAMALIN, TANGO2, TANGO6, TAOK1, TARS1, TBC1D2, TBCB, TBCC, TBCE,
TBK1, TBL2, TBP, TCEAL1, TCEAL4, TCEAL8, TCHP, TCP11L1, TCTA, TDRD7, TENT2, TENT4B, TEX10, TEX30, TFB1M, TFIP11, TFPT, THAP6, THBD, THEMIS2, THOP1, THUMPD3, TIMCC, TIMM17A, TIMM17B,
TIMM22, TIMM50, TINF2, TIPIN, TJP2, TK2, TLCD5, TLK1, TM4SF1, TM9SF3, TMCO4, TMED2, TMEM106A, TMEM109, TMEM115, TMEM126B, TMEM135, TMEM138, TMEM140, TMEM154, TMEM156, TMEM167A, TMEM18, TMEM200A, TMEM248,
TMEM267, TMEM33, TMEM38B, TMEM41A, TMEM41B, TMEM70, TMOD2, TMX2, TNFRSF10A, TNFSF13B, TNIK, TNPO3, TOLLIP, TOM1, TOM1L1, TOMM20, TOMM6, TOP6BL, TP53RK, TPM4, TPRG1L, TRAF3IP2, TRAK1, TRAK2, TRAM2,
TRAPPC11, TRAPPC2L, TRAPPC3, TRAPPC6B, TRIB3, TRIM14, TRIM2, TRIM21, TRIM25, TRIM33, TRIM35, TRIM38, TRIM52, TRIM58, TRIM59, TRIM61, TRIM63, TRIP12, TRMT1, TRMT13, TRMT2B, TRNT1, TRPC6, TRPS1, TRPV2,
TRUB1, TSC22D1, TSEN2, TSLIG3A, TSN, TSPAN1, TSPAN10, TSPAN3, TSPAN8, TSPO, TSR1, TTC1, TTC12, TTC29, TTC32, TTC9C, TTL, TTLL12, TTLL5, TTTY14, TTTY15, TUBA1A, TUBA1B, TUBA1C, TUBA4A,
TUBB2A, TUBB3, TUBB4B, TUBB6, TUBG1, TUBGCP4, TUBGCP5, TUT7, TXLNGY, TXNDC9, TXNL4B, TYW1, U2SURP, UBA6, UBASH3B, UBE2A, UBE2D3, UBE2F, UBE2G1, UBE2K, UBE2L6, UBE2N, UBE2T, UBE2V2, UBE3C,
UBQLN1, UBR4, UBR7, UBXN4, UBXN7, UBXN8, UCHL1, UCHL3, UCHL5, UCK2, UCP2, UEVLD, UGCG, UHMK1, UMAD1, UMPS, UNC45A, UPF2, UPK1B, UPK3B, UPP1, UPRT, UQCC1, UQCC5, UQCC6,
URGCP, UROD, USP10, USP14, USP15, USP32, USP38, USP5, USP53, USP9Y, UTP11, UTP15, UTP20, UTP3, UTY, UVRAG, VAC14, VAMP3, VAPB, VBP1, VDR, VEGFC, VIRMA, VMA12, VPS13A,
VPS25, VPS26A, VPS26C, VPS29, VPS33A, VPS35, VPS35L, VPS36, VPS53, VPS8, VRK1, VRK2, VTI1A, WASHC4, WASHC5, WBP4, WDFY2, WDR1, WDR12, WDR37, WDR4, WDR43, WDR46, WDR47, WDR6,
WDR7, WDR75, WDSUB1, WHAMM, WNT5B, WSB2, XAF1, XDH, XIRP2, XPO4, XPO5, XPO7, XRCC4, XRCC5, XRRA1, YAP1, YARS1, YEATS4, YIPF6, YTHDF2, YTHDF3, YWHAB, YWHAZ, ZBTB20, ZBTB35,
ZBTB43, ZBTB6, ZC3H12C, ZCCHC2, ZCCHC9, ZDHHC21, ZFAND1, ZFAND2A, ZFP28, ZFP91, ZFY, ZFYVE26, ZGPAT, ZMAT5, ZMPSTE24, ZMYM6, ZMYND11, ZNF132, ZNF134, ZNF160, ZNF207, ZNF24, ZNF252P, ZNF317, ZNF320,
ZNF37A, ZNF438, ZNF44, ZNF451, ZNF480, ZNF484, ZNF507, ZNF518B, ZNF557, ZNF562, ZNF600, ZNF622, ZNF644, ZNF788P, ZNF880, ZNFX1, ZPR1, ZUP1, ZW10, ZWILCH, ZWINT, ZYX
